GNAI3
Homo sapiens, CM4AI KOLF21J CRISPRi Gene Perturbation Atlas, Harmonizome

Up-regulated genes (175):
ACKR2, AFG3L2, ALDH2, AMH, ANGPTL5, ANK1, ANKS4B, AQP7, AQP9, ARHGAP36, ARHGDIB, ASCL1, ATP2B4, AXDND1, B3GNT5, B4GALNT1, BOLA2, BOLL, BRI3BP, BTN1A1, BTNL2, C1QTNF1, C20orf202, CA5A, CABP4,
CASQ1, CATSPERZ, CD79A, CDH17, CEBPE, CEND1, CFAP54, CHRDL2, CHRNA10, CLNK, CLXN, CMIP, COG4, COL2A1, CPB2, CT45A5, CTRC, CXorf65, CYBB, CYP26C1, DAPK1, DDX49, DEGS1, DEGS2, DMBX1,
DMRTC1B, DUOXA1, EMILIN3, ERV3-1-ZNF117, EXOC3L1, FAM229A, FAM90A12, FGF16, FGL1, FOLR3, FOXD1, FPR1, FUT5, GC, GLOD5, GNGT2, GREP1, H1-8, H2AX, H3C13, H4C2, HACD1, HBA2, HES3, HORMAD2,
HPGDS, HTR1A, IFIT1B, IL31RA, IL36RN, IRF2BP2, JADE2, KDM3A, KLHDC9, KLRK1, LAMP3, LRRC73, LUZP1, MARCHF5, MEIOSIN, MEOX1, MEPE, MMP1, MOBP, MTCL2, MUC4, MXRA5, MYEOV, MYH13, MYH15,
MYO1A, MYOZ2, N4BP2L2, NPFFR1, NPIPA3, NR5A1, NRGN, NTRK2, NYX, OR13C9, OR13G1, OR14J1, PAPOLA, PAPOLB, PCDH8, PCDHGA12, PDHB, POSTN, PROKR1, PRPH, PSIP1, PVRIG, RAB44, RAB7B, RAPSN,
RBP4, RDH8, RGS22, RNF208, RSPO1, S100G, SAMD15, SCG2, SDR16C5, SLC28A3, SLC46A3, SLC6A13, SLC6A18, SLC6A4, SMG7, SNAI1, SPATA22, SPDEF, SPMIP3, SPO11, SS18, SST, ST6GALNAC1, SULT6B1, TAFA4,
TAS2R10, TAS2R41, TBC1D20, TBPL2, TBX3, TCL1B, TEX35, TMEM52B, TMIGD1, TPPP3, TPSB2, TRIM74, TRPM7, TSPAN19, TSPAN32, TUBB8, TUBB8B, TYROBP, UCN, UPK3B, USP15, ZC3H12D, ZNF462, ZNF492, ZNF835
